# Altretamine-13 mg/kg in Corn Oil-Rat-Bone marrow-0.25d

Organism: Rattus norvegicus
Source: Enrichr library DrugMatrix
Set type: genes differentially expressed in rat or human cells and tissues after a compound
Resource: https://ntp.niehs.nih.gov/drugmatrix/

Up-regulated or higher (311):
Abcb10 Acp5 Acsl4 Acta2 Acyp1 Adgre5 Adprs Aif1 Akr1a1 Alox15 Alox5ap Anapc15 Ap2m1 Apeh Apoa1 Apoe Arf5 Arhgdib Arl4a Asns Atp5f1d Atp5mc3 Atp6v0b Atp6v1c1 Baz1b
Bcas2 Bloc1s2 Bnip3l Brd2 Bsg C18h18orf32 C1qa C1qb Calm3 Canx Carhsp1 Cbx5 Ccdc47 Ccne1 Cd36 Cd37 Cd47 Cd63 Cd74 Cdc42 Cdca8 Cdk1 Cdkn3 Cenpt Chd3
Chd4 Cib1 Cmpk1 Cndp1 Cnpy3 Coa5 Col1a1 Col4a1 Cops9 Cotl1 Cox7a2l Cpeb4 Creg1 Ctdsp1 Ctla2a Ctss Cul3 Cxcl12 Cxxc5 Cyb561a3 Cyb5a Daam1 Dazap1 Ddx1 Ddx27
Degs1 Dek Dennd4b Dhrs1 Dhrs11 Dnase1l3 Dynll1 Eef1b2 Eef2 Eif2s1 Eif3g Eif4e2 Emb Erp29 Fam89b Farsb Fcf1 Fcna Fcnb Fgl2 Flna Fn3k Fxyd2 Fzd5 Gadd45a
Gadd45gip1 Gapvd1 Gar1 Gata1 Gda Git2 Gle1 Gpx3 Gypc H2az2 Hacd2 Hdac1 Hdgfl2 Hemgn Hipk1 HIST1H4B Hmgb2 Hmox1 Hp Hprt1 Hspa8 Ibsp Id3 Idh3g Ifrd2
Igfbp5 Ikzf5 Inpp5f Ipo7 Isca1 Isca2 Isyna1 Itm2c Kansl1l Kansl2 Kat2b Kcnn4 Kel Khk Kifc1 Kmt2b Lamtor1 Lamtor2 Lcn2 Ldha Lig1 Limd2 LOC100912041 LOC685548 Lsp1
Lyar Lyz2 Maf1 Map2k5 Marcksl1 Mcm4 Mdc1 Mob1a Morc3 Mpp1 Mpst Mrps12 Msrb1 Mxd3 Mybl2 Myo1g Nap1l4 Naxe Ndufa5 Ndufb8 Ndufs7 Nkg7 Nme1 Nop10 Npc2
Npm1 Npy Nsa2 Nucks1 Nup37 Odc1 Orm1 Oxa1l P2rx2 Pan3 Pcmtd2 Pcna Pfdn1 Phospho1 Plac8 Pmvk Pnrc2 Polr2g Polr2i Ppm1a Ppp1ca Ppp1cc Prc1 Prg2 Psma1
Psma4 Psma6 Psmb10 Psmb3 Psmb7 Psmc4 Psmd11 Psmd13 Psmd4 Psme1 Pth2r Pttg1ip Pycard Rab11a Rab11b Rab4b Rai14 Rapsn Rasa3 Rec114 Rexo2 RGD1563521 Rheb Rhoc Rhog
Rmnd5a Rnf10 Rnf5 Rpl10a Rpl12 Rpl21 Rpl29 Rpl35a Rpl39 Rps11 Rps20 Rps7-ps20 Rraga RT1-Da Rtl8a S100a4 S100a9 Samm50 Sar1b Sdhb Selenop Sephs1 Setd1a Sf3b2 Sft2d1
Slc25a21 Slc66a2 Smco4 Smox Snx3 Sod1 Son Sparc Spats2 Spc24 Spc25 Srd5a3 Srsf11 Srsf5 Ssna1 Stat2 Stmp1 Sub1 Supt16h Taldo1 Tbca Tmcc2 Tmem147 Tmem14c Tmem176a
Tmpo Tnpo3 Tns1 Tpm4 Tprg1l Tpsb2 Tram1 Trappc1 Trim28 Triobp Trir Tspan8 Ttc1 Tubb4b Txnip Tyrobp Ube2b Ubl4a Ubqln1 Ucp2 Unc119 Uqcrc2 Urah Usp2 Usp5
Utp3 Vcam1 Vps29 Wbp2 Ybx1 Ypel3 Ypel4 Ythdf1 Ywhag Ywhah Zfp830

Down-regulated or lower (289):
Cox7b, Ybx3, Iqgap3, Cdc50a, Skap2, Wdr13, Ahcy, Hrk, Ghdc, Macroh2a1, Katnbl1, Haus4, Zfp110, Ctsh, Ccz1, Urod, Pnp, Rrm1, Brd7, Top1, Usp14, C17h6orf62-ps1, LOC120102456, Med24, Hopx,
Arrb2, Pglyrp1, Nfe2, Cbfb, RT1-DMb, Rpsa, Banf1, Rbm39, Akt1, Ggh, Rpl32, Cyp1a1, Mmp9, Eif4e, Guk1, Mgst1, Rsad2, Wdr1, Rrp7a, Zc3h15-ps3, Kars1, Rps8, Zfand6, Prex1, G3bp2,
Coxfa4l3, Cept1, Eif5, Myh9, Cltc, Fam117a, Lig4, Rmi1, Mmp14, Ccni, Atp6v1a, Tmed2, Tacr1, Ube2j2, Xpo7, Cs, Mrps5, Nup210, Os9, Alad, Serbp1, Pcbp1, Scn4a, Rps19, Ttyh3,
Coro7, Lypla2, Rps6, Rbis, Ccl6, Nptxr, Mmp2, Eif5b-ps1, Serf2, Baat, Tln2, Cdc25b, Ctbp1, Cdipt, Atp5f1a, Pecr, Dusp7, Abtb2, Lamp1, Fth1, Smarcc1, Bzw2, Pgk1, Fbxw5, Ivns1abp,
Sap30bp, Selenof, Txn1, Slc30a9, Hnrnpa1, Dync1i2, Hk1, Ogt, Pon2, Syvn1, Furin, Psma5, Fgf9, Ifngr1, Dstn, Hnrnpk, Tbce, Rnaset2, Tmod3, Tmed9, Rnpc3, Cfl1, Glod5, Dohh, Pacc1,
Snx5, Ankrd13c, Vamp2, Rpl6, Topbp1, Cdk11bl1, Bpgm, Slc7a12, Raly, Nlgn2, Ran, Pgap6, Brox, Usp1, Ncapd2, Rack1, Chst10, Sert1, Tgoln2, Rnpep, Lage3, Usp7, Stmn1, Stk10, Tfam,
Irak1, Gmfg, Cr1l, Rpl10, Vdac3, Rab6a, Rpl23, Thada, Hrg, Akap4, Chmp5, Clns1a, Dnmt1, Jchain, Uba2, Stip1, Sephs2, Babam2, Muc17, Bud31, Lgals3, Psmc2, HIAT1, Hnrnpm, Plbd1,
Prph, Stt3b, Pdia3, Dusp2, Atp5f1c, Mcm5, LOC366772, Rb1, Anxa1, Gsta2, Slc4a1, Vim, Fech, Pmpca, Lcp1, Immt, Popdc2, Prr13, Rita1, Mrps33, Psmd2, Memo1, Il16, Rbm8a, Ceacam1,
Dapk1, Tpt1, Cggbp1, Snw1, Inpp5b, Tnfsf13, Gpsm3, Vdac2, Sdcbp, Rbbp7, Cops2, Tuba1b, Copb2, Incenp, Selenoh, Kcna2, Septin9, Spcs3, Faap24, Rad23b, Hmga2, Rps3a, Atp5mc1, Hmgn1, Rnf130,
Myo9a, H2ax, Atp6ap2, Sptbn1, Ltap1, Tfrc, Rps17, Mki67, Cox5a, Hp1bp3, Inhbe, P4hb, Ptpn6, Glul, Ppp4r3a, Nnt, Srgn, Gpha2, Cnot10, Acly, Casp2, Vps72, Vps51, Alas2, Nup107,
Nme2, Adora3, Wipf1, Serpini2, Rps15, Cdkn2c, Ubl3, Sfpq, Snrpel1, Fam76a, Arl6ip5, Prps1, Rbm10, Prdx2, Ssx2ip, Rab27a, Ddx6, Xpo1, Irf7, Psmd3, Churc1, Tcp1, Anp32e, Sh3bgrl3, Ca2,
Nedd4l, Sec11a, Stard7, Ppp1cb, Gabarap, Chchd3, Mphosph8, Rnps1, Ceacam9, Ankrd10, Runx1, Eef1e1, Lcp2, Gbe1
